# Lead(IV) Acetate-200 mg/kg in Saline-Rat-Bone marrow-1d

Organism: Rattus norvegicus
Source: Enrichr library DrugMatrix
Set type: genes differentially expressed in rat or human cells and tissues after a compound
Resource: https://ntp.niehs.nih.gov/drugmatrix/

Up-regulated or higher (337):
RT1-Da, Lrba, Arl8b, Ssr2, Shisa5, Dync1i2, Rnf130, Clpx, Atp6v1f, Rrm1, Urod, Dennd5a, Rpl10, Ankrd13c, Diaph1, Ccni, Ucp2, Btf3, Nipsnap3a, Ndel1, Trim27, Lmo4, Mthfd2, Atp5pb, Glul,
Zc3h15-ps3, Klf6, Zfp36l2, Vwf, Cfl1, Fhl1, Hypk, Dusp7, Ttyh3, Tyrobp, Txn1, Tmed10, Ddx42, RGD1561181, Rab8b, Mrps5, Fech, Qki, Anxa1, Vdac2, Itgb2, Smox, Slc7a9, Nek9, Chmp5,
Tmed7, Sec11a, Msl1, C1qa, Pum2, Csrp1, Cndp1, Tgoln2, Flna, Psma6, Cd44, C17h6orf62-ps1, Acsl4, LOC120101643, Timm8a1, Pttg1ip, H1f0, Gapvd1, Lypla2, Fam117a, Ubl3, Tpm4, Ldhal1, Hnrnpm, Pcbp1,
Cdr2, Rbm39, Dstn, Commd8, Pgap6, Arl2bp, Stmn1, Fth1, Mpp1, Chst12, Akr7a3, Maf, Sub1, Rps20, Plpp5, Unc93b1, Banf1, Rsad2, Cr1l, Hnrnpk, Dnpep, Wdr1, Snx5, Lsp1, Wbp2,
Dapk1, F5, Tk1, Lgalsl, Tln1, Rps10, Nme2, Hrg, Dynll1, RT1-DMb, Plbd1, Son, LOC685548, Tmem50a, Tspan3, Fcmr, Tomm22, Rps17, Arhgap45, Vim, Gbe1, Ppp1cb, Apoa1, Auh, Nek7,
Arrb2, Cdca4, Golga7, Topbp1, Kdelr2, Prpf39, Ptcd3, Rpl39, Selenof, Vdac3, Mgst1, Kcna2, Amfr, Casp2, S100a9, Nptxr, Cd37, Atp6ap2, Ivns1abp, Emc10, Ptpn6, Akt1, Cpne3, Fcnb, Cebpd,
LOC366772, Tnfsf13, Cdk11bl1, Tmem183a, Ibsp, Pgam1, Trappc2, Actr10, Cdc50a, Cnot7, Serbp1, Ap1s2, Papola, Gmfg, Uba2, Pld2, Bpgm, Eif3h, Mdh2, Rps8, Arf4, Itpa, Mknk1, Cstb, Gtf2h5,
Slc40a1, Bkgd, Nomo1, Racgap1, Afg3l2, Bzw2, Tram1, Marcks, H2ax, Ldha, Mta2, Ube2r2, Dohh, Rbpms2, Mkrn1, Dnaja2, Ilk, Ptprc, Mier1, Mgat3, Bri3, Brd3, Nfe2, Chchd3, Txnip,
Tmem176a, Cd36, Stt3b, Itm2c, Rnpc3, Kmt2c, Tagln2, Scn4a, Faap24, Pacsin2, Cd74, Fcgrt, Bst1, Usp33, Calm2, Macroh2a1, Psme1, Acaa2, Lyl1, Atp6v1a, Gdi2, Rab11a, Dnajc8, Selenoh, Mgmt,
Atp6v0b, Sypl1, C1qc, Ankrd10, Cnot10, Alox15, Skap2, Glod5, Septin5, Cox5a, Rnf10, Bcap31, Smap2, Arhgdib, Tmed9, Popdc2, Eif4e, Gripap1, Capn15, Dhrs11, Myadm, Uqcrh, Zfand6, Tm9sf2, Lsm5,
Stard7, Cxxc5, Hmox1, Pon2, Ptpa, Rab5if, Cert1, Rab6a, Tsc22d4, Rack1, Rbm3, Trappc13, Npy, C1qbp, Ybx3, Rhog, Gstp1, Cd48, Sod2, Spop, Fgl2, Cs, Papss1, Krcc1, Rnasek,
Sh3bgrl3, HIAT1, Rbis, Srgn, Zfc3h1, Sh2d3c, Fundc1, Cdkn2c, Thada, Gpbp1, Rps11, Tceal8, Jchain, Pdlim1, Tfrc, Prr13, Sit1, Zfx, Farsb, Impact, Sf3b3, Fam193b, Msl2, Ctla2a, Stradb,
Polr2g, Tmed2, Mfn2, Hmgb2, B3GNT1, Hspe1, Npc2, Ccl6, Selenow, Gpcpd1, Thrap3, Btbd1, Tpm2, Gpsm3, Hmga2, Arhgap27, Med1, Snx3, Psmc1, Anapc5, Pilrb2l2, Rheb, Ndufb11, Ptpn11, Tada1,
Rps6, Emb, Ceacam1, Arl5c, Btg2, Ca2, Cbln2, Tprg1l, Tpt1, Snrpel1, Ypel4, Pacc1

Down-regulated or lower (263):
Sdhb, Nup210, Psmd13, Scmh1, Fam89b, Tmem14c, Hal, Manbal, Pmvk, Alox5ap, Cnppd1, Asic3, Prdx4, Rpl10a, Psmb3, Ctbp1, Psmd2, Tnfsf12, Fbxw5, Lcn2, Rexo2, Arl4a, Pom121, Prr14, Anapc2,
Fbl, Gadd45a, Ppa1, Cmtm7, Slc30a9, Dut, Prf1, Pecr, Bola3, Dek, Vps4a, Puf60, Map2k5, Serp1, Mrps24, Ptpn18, Nop53, Akr1a1, Ndufaf8, Khk, Limd2, Fam120a, Map3k12, Ptp4a3, Tacc3,
Tpcn1, Grk2, Npm1, Bms1, Ran, Gypc, Lyz2, Alad, Nkg7, Cyb5a, Tpsb2, Dctpp1, Kat2b, Ccne1, Pnp, Dpp7, Slpi, Ywhag, Rfc2, Ube2b, Hspa8, Copb2, Slc7a7, Eif3a, Kgd4,
Pcna, Vamp4, Lig1, Atp5mc1, Ip6k1, LOC682398, Eif5, Erp29, Atp5f1a, Odc1, Kntc1, Nmnat3, Rapsn, Acta2, Fam98a, Rpp30, Nlgn2, Asns, Atg4b, Dhrs1, Nup153, Emc6, Mag, Psmb10, Bag6,
Rab27a, Trak2, Septin2, Ewsr1, Taldo1, Cnot9, Mmp14, Trim28, Rbm10, Gpnmb, Cic, Uso1, St3gal5, Usf2, Ifrd2, Hemgn, Eif2s1, Spc24, Ncaph2, Mat2b, Eif3g, Dnmt1, Hk1, Gda, Plac8,
Rnps1, Atg101, Irf9, Zbtb7a, Mcm4, Smad5, Sag, Isca1, Rfc3, Hnrnpa1, Lyar, Ints13, ARD1, Rps3a, Srsf5, Pi4ka, Psmc4, Sike1, Canx, Exosc7, Ybx1, Mrpl32, Ciao2a, Hopx, Alas2,
Myh9, Selenop, Ddx39a, Acyp1, Mcpt1, Timm23, Ggh, Crebbp, Rnf185, Rps15, Prpsap2, Dazap1, Nedd4l, Ddx1, Ppie, Hipk1, Bap1, Orm1, Tubb4b, Anp32e, Gars1, Idi1, Msrb1, Sae1, Tarbp2,
Map4k3, Ppp1cc, Ap2m1, Dus1l, Cdc45, Kcnn4, Pts, S100a4, Kdelr1, Sert1, Gtpbp2, Zfp410, Furin, Guk1, Sephs1, Ddx6, Snw1, Arpc1a, Mvk, Mrfap1, Spag9, Prg2, Ubqln4, Fbxw11, Lcp1,
Psmd4, Tacr1, Tubb5, Kifc1, Sfpq, Sf3b2, LOC120102456, Tardbp, Kel, Cops6, Eef1b2, Hspa5, Rpl29, Mbd3, Bcas2, Desi2, Tuba1b, Adora1, Stip1, Nxt1, Ubqln1, Prdx1, Sparc, Tmpo, Srd5a3,
Srsf3, Ifit1, Nup93, Prph, Sdf2l1, Tbca, Smc1a, Rac1, Ccdc47, Atp6v1c1, Anp32a, Lgals3bp, Rpl32, Cox17, Minpp1, Ampd2, Hnrnpf, Fen1, Septin9, Mmp9, Rbm8a, Psmb7, Resf1, Ndufb8, Polr2c,
Cmss1, Creg1, Ubl4a, Rpl6, Hp, H2az2, Rb1, Bloc1s2, Anapc15, Dnajc3, Anapc11, Bach1, Stk38
